# C22orf39

Organism: Homo sapiens
Source: CM4AI KOLF21J CRISPRi Gene Perturbation Atlas, Harmonizome

Up-regulated genes (290):
A1CF, ABCC11, ABCG5, ACTR3C, ADAD2, ADAM29, ADGRG1, ADM, ADO, ALOX15, AMDHD1, ANKHD1, ANKRD31, ANKRD39, ANXA9, APBB1IP, ARHGAP40, ARNT2, ASB5, ASNS, ATG10, ATP5MGL, ATP6V0A2, ATXN2L, AURKC,
AVPR1A, B3GLCT, BAHCC1, BBS5, BFSP2, BTBD16, BTNL8, C17orf114, C1orf146, C1QL4, C2CD4B, C6orf163, C9orf152, CA9, CACNA2D4, CACNG2, CAGE1, CALR3, CAPN11, CAPN14, CAPS, CARNS1, CC2D2B, CCDC159, CCN6,
CCNI2, CELF4, CFAP206, CFAP99, CGGBP1, CHD8, CHRDL2, CIDEB, CLDN5, CLEC18B, CLEC6A, CNTF, CRH, CX3CR1, DAG1, DBH, DCAKD, DCDC1, DCUN1D5, DHX35, DIPK2A, DIS3L, DMP1, DPH3, DPY30,
DRC10, DUSP15, EBF2, EFCAB12, ENOPH1, EPCIP, ERFE, ESPNL, ETFBKMT, FADS2, FAM209B, FER1L6, G6PC2, GABRD, GABRR1, GALNTL6, GCM2, GCNT3, GNG7, GOLGA7B, GOLGA8K, GOLGA8R, GPRC6A, GRK7, H3C14,
HAUS1, HCST, HDAC7, HLA-DRB1, HMGCR, HNF1A, HRH1, HSPB6, IFIT2, IGFL4, IL33, IRF8, IRX4, ISL2, ISM2, ITK, ITPKA, KIF19, KLF5, KLHL33, KLRF1, KRT13, LAMB3, LAMP3, LAMP5,
LARP1B, LASP1NB, LCN15, LCP2, LDHAL6A, LGSN, LIMS1, LMX1A, LOC122455342, LOC124900192, LRCOL1, LRRC19, LRRC53, LTBP2, LURAP1L, LVRN, LY6G5C, MAN1A2, MAP3K6, MC5R, MCFD2, MED30, MEFV, MIGA2, MOCOS,
MOS, MPIG6B, MRPL28, MS4A15, MST1, MTRF1, MYADML2, MYL3, MYO18B, MYO1E, MYOM3, NBPF26, NCAM1, NFAT5, NKX2-2, NUDT4B, NUTM2B, OSGEPL1, OSTF1, OTP, OVOL1, P2RY13, P2RY6, PAPOLB, PAX7,
PAX9, PCDHA3, PCDHGA7, PCDHGB3, PDE6A, PDGFB, PEX12, PHLDB3, PINLYP, PKD1L3, PKD2L1, PKHD1L1, PLA2G2A, PLG, PLOD1, PMCH, POSTN, PPP6C, PRAM1, PRDM7, PRSS55, PSMD7, PTGER1, PTP4A1, PTPRZ1,
PVALEF, QRFP, RABGGTA, RAPGEFL1, RBM38, RBP4, RGS2, RGS9BP, RIC3, RNF227, ROM1, ROPN1L, RORB, RRP1B, RSPH1, SAMD14, SAMD5, SCIMP, SCNN1D, SFTPD, SLC12A5, SLC5A10, SLC5A9, SLC6A20, SLCO1C1,
SMIM19, SMIM38, SMPD1, SNX31, SPINK1, SPINK2, STARD6, SUGCT, SULT6B1, SYCP3, SYNDIG1L, TAS2R13, TAS2R19, TAS2R40, TBC1D10C, TBX15, TCF21, TEKT5, TENM3, TEX19, TLR8, TMEM86A, TMIE, TMPRSS9, TOMM20L,
TPBG, TRAF1, TRIM73, TRMT61B, TRPV3, TSGA10IP, TTLL13, TUBB8, TVP23C, UBAP2L, UBE2L5, UBE2S, UBE4A, ULBP3, UQCC3, UTS2B, UTS2R, VNN2, VXN, WDR93, WNT11, WNT16, ZC3H11C, ZCWPW2, ZGLP1,
ZIC4, ZNF143, ZNF25, ZNF280B, ZNF285, ZNF311, ZNF350, ZNF470, ZNF541, ZNF556, ZNF626, ZNF703, ZNF782, ZNF804A, ZNRF2
